Organism: Homo sapiens
Source: Enrichr library LINCS L1000 Chem Pert
Set type: genes differentially expressed after treatment with a drug or compound
Resource: https://clue.io/

Up-regulated or higher (30):
ACTG1, ADRB2, ARHGAP15, ARL2BP, CDK10, COCH, COPE, DPT, ECEL1, EID1, HNRNPA3, HUS1, IDH2, IER3IP1, IGF2R, IGFALS, IL22RA1, JUN, KDSR, LILRB3, LMF2, NPM1, NPM3, NPY, NRP1,
PHC1, PSEN1, PTMA, SMARCA4, TAF1D

Down-regulated or lower (74):
- AASS (aminoadipate-semialdehyde synthase)
- AMDHD2 (amidohydrolase domain containing 2)
- ANGPTL2 (angiopoietin like 2)
- APEH (acylaminoacyl-peptide hydrolase)
- AQP1 (aquaporin 1 (Colton blood group))
- ARID5B (AT-rich interaction domain 5B)
- ARPC2 (actin related protein 2/3 complex subunit 2)
- AURKA (aurora kinase A)
- BMS1 (BMS1 ribosome biogenesis factor)
- BNC2 (basonuclin zinc finger protein 2)
- C1orf54 (chromosome 1 open reading frame 54)
- C2CD2 (C2 calcium dependent domain containing 2)
- CA4 (carbonic anhydrase 4)
- CARMIL1 (capping protein regulator and myosin 1 linker 1)
- CASKIN2 (CASK interacting protein 2)
- CCDC30 (coiled-coil domain containing 30)
- CEP97 (centrosomal protein 97)
- CHMP6 (charged multivesicular body protein 6)
- CHTOP (chromatin target of PRMT1)
- COL8A1 (collagen type VIII alpha 1 chain)
- COPZ2 (coat protein complex I subunit zeta 2)
- CREBBP (CREB binding lysine acetyltransferase)
- CTF1 (cardiotrophin 1)
- CTNNAL1 (catenin alpha like 1)
- CTSE (cathepsin E)
- CYLD (CYLD lysine 63 deubiquitinase)
- DAXX (death domain associated protein)
- DCTD (dCMP deaminase)
- DEFB1 (defensin beta 1)
- DICER1 (dicer 1, ribonuclease III)
- DPF2 (double PHD fingers 2)
- ECD (ecdysoneless cell cycle regulator)
- EED (embryonic ectoderm development)
- EGFR (epidermal growth factor receptor)
- EIF4A1 (eukaryotic translation initiation factor 4A1)
- FANCE (FA complementation group E)
- FASN (fatty acid synthase)
- FKBP4 (FKBP prolyl isomerase 4)
- FOXC2 (forkhead box C2)
- FSD1 (fibronectin type III and SPRY domain containing 1)
- FTCD (formimidoyltransferase cyclodeaminase)
- GYS1 (glycogen synthase 1)
- HADH (hydroxyacyl-CoA dehydrogenase)
- HDAC6 (histone deacetylase 6)
- HSPH1 (heat shock protein family H (Hsp110) member 1)
- ICAM1 (intercellular adhesion molecule 1)
- ICAM3 (intercellular adhesion molecule 3)
- JADE2 (jade family PHD finger 2)
- JMJD6 (jumonji domain containing 6, arginine demethylase and lysine hydroxylase)
- KAT6A (lysine acetyltransferase 6A)
- KLHL21 (kelch like family member 21)
- LIPA (lipase A, lysosomal acid type)
- LPGAT1 (lysophosphatidylglycerol acyltransferase 1)
- MAN2B1 (mannosidase alpha class 2B member 1)
- MELK (maternal embryonic leucine zipper kinase)
- NALF2 (NALCN channel auxiliary factor 2)
- NNT (nicotinamide nucleotide transhydrogenase)
- NPR1 (natriuretic peptide receptor 1)
- NQO2 (N-ribosyldihydronicotinamide:quinone dehydrogenase 2)
- NUS1P3 (NUS1 pseudogene 3)
- OXA1L (OXA1L mitochondrial inner membrane insertase)
- PSMC6 (proteasome 26S subunit, ATPase 6)
- PSMD10 (proteasome 26S subunit, non-ATPase 10)
- PSMD2 (proteasome 26S subunit ubiquitin receptor, non-ATPase 2)
- RECK (reversion inducing cysteine rich protein with kazal motifs)
- RPL18 (ribosomal protein L18)
- SESN1 (sestrin 1)
- SH3BP5 (SH3 domain binding protein 5)
- SKIC2 (SKI2 subunit of superkiller complex)
- SLC19A4P (solute carrier family 19 member 4, pseudogene)
- SMNDC1 (survival motor neuron domain containing 1)
- STAT3 (signal transducer and activator of transcription 3)
- STAT5B (signal transducer and activator of transcription 5B)
- ZNF586 (zinc finger protein 586)

Gene list: CPC011 HT29 6H-idarubicin hcl-10.0
